Organism: Homo sapiens
Source: Enrichr library Sciplex Drug Perturbation Signatures 2025
Set type: genes differentially expressed after treatment with a drug or compound
Resource: https://jaspar.elixir.no/

Up-regulated or higher (497):
AAGAB, AAK1, ACSL3, ADNP, AHCYL2, AHSA1, AKAP9, ALCAM, ALDH3A2, AMIGO2, ANAPC11, ANKIB1, ANKS1B, ANXA6, AOPEP, AP3S1, APMAP, ARFGEF3, ARHGAP10, ARHGAP32, ARHGAP5, ARHGEF3, ARMH4, ATAD5, ATRNL1,
ATXN7L3B, B3GALNT1, BABAM2, BAG1, BAG3, BASP1, BAZ2B, BBX, BCKDHB, BCL2, BICD1, BLVRB, BMP5, BMS1, BOD1L1, BRD10, BRIP1, BTBD9, CACNA1D, CALCR, CALM1, CAMK2G, CAMSAP2, CAPN8, CBFA2T2,
CCDC159, CCDC57, CCN5, CCND1, CCNYL1, CCSER2, CD2AP, CDC14A, CDC27, CDC42BPA, CDH18, CDK12, CDK8, CDKN1B, CDR2, CDYL, CEP104, CERS2, CHPF, CIZ1, CLDN9, CLSPN, CLSTN2, CLTB, CLU,
CMBL, CMTM4, CMYA5, CNKSR3, CNNM2, COBL, COG4, COG5, COG7, COP1, COX6C, CPSF2, CPSF7, CSRP1, CSTF1, CUX1, CYB561, DCAF6, DCAF7, DCBLD2, DCXR, DDX24, DDX46, DDX5, DENND1B,
DHDDS, DIDO1, DMWD, DMXL2, DNAJC1, DNM1, DNMBP, DPEP2, DPP8, DPYD, DSTYK, DYNLL2, DYNLRB1, EEA1, EFL1, EFNA5, EFTUD2, EID1, ELF2, ELF3, ELP2, EML4, EMSY, ENAH, ERBB4,
ERC2, ERGIC2, ERRFI1, ESR1, EVL, FAF1, FAM168A, FAM222B, FASN, FBXL17, FBXL20, FDFT1, FHIT, FKBP8, FLNB, FNBP4, FNDC3B, FREM2, FRK, FRYL, FTO, FTSJ3, FUT8, FZR1, GALNT2,
GAN, GATA3, GFRA1, GIGYF2, GK5, GLCCI1, GNAS, GPATCH2, GPR137C, GRB2, GREB1, GUSB, H2AC6, H2AZ2, H3C4, HACL2, HERC1, HERC4, HHAT, HIP1, HMCN1, HNRNPU, HSP90B1, HTATSF1, HUWE1,
IGFBP4, IGFBP5, ILKAP, INSR, IP6K1, IPO9, IRS1, IRX3, ITGB5, ITM2B, ITM2C, ITPRID2, JAK1, JAK2, JARID2, KANK2, KAT6B, KAZN, KCNMA1, KDELR1, KIAA1328, KIDINS220, KIF13A, KLHL36, KMT2A,
KPNA2, KRT18, KRT19, KRT8, KTN1, LAMA4, LAMP2, LARGE1, LARP1B, LATS1, LCOR, LDOC1, LOC112694756, LONRF2, LPP, LRP10, LRP12, LRRC28, LTBP1, LYPD6, LYPD6B, MACF1, MACO1, MACROD2, MACROH2A1,
MALRD1, MAP2K5, MAP3K1, MAP3K20, MAP4K3, MAPK14, MAST4, MCEE, MDGA2, MDM4, MED13, MED13L, METTL15, MGP, MLPH, MPP2, MPPE1, MREG, MSI2, MTCH2, MTMR9, MUC5B, MYO1E, MYO5B, MYOF,
NAA25, NAALADL2, NALF1, NARS2, NAV1, NBDY, NCAM2, NECAB1, NEMP1, NF2, NFIB, NHLRC2, NHLRC3, NOS1AP, NPNT, NPRL3, NRCAM, NRG3, NRP1, NSF, NSMCE2, NUCKS1, OGA, OS9, OSBPL2,
OSBPL8, OSTF1, PAPSS2, PCMTD1, PCNX1, PCSK6, PDCD6IP, PDE6D, PDPR, PDSS2, PEDS1, PGR, PHC3, PHIP, PI4KA, PIK3C2A, PKN2, PLAT, PLCB1, PLEC, PLIN4, PLK2, PLOD2, PLXDC2, PLXND1,
POFUT3, POLD3, POLK, PPDPF, PPP1CB, PPP1R15B, PPP3CA, PRC1, PRKCI, PRKCSH, PRKRIP1, PRLR, PRP4K, PRPF3, PRPF38B, PRRC2C, PRRT3, PRSS23, PSMB7, PSMD2, PTBP3, PTPRK, PUM2, PURB, R3HDM2,
RAB27B, RAB3GAP1, RABGAP1L, RAD51C, RANBP10, RBM26, RDX, RET, RGS6, RHOBTB3, RNF10, RNF4, RNF43, RNFT1, ROBO1, ROCK2, RORA, RPAIN, RPL36AL, RRM2B, RUNX1, SAMD12, SBF2, SCAP, SCD,
SCRN1, SCUBE2, SECISBP2L, SELENOF, SERBP1, SETD2, SETD3, SETX, SFI1, SFXN2, SH3BP5, SHLD2, SHMT1, SHROOM3, SIVA1, SKAP2, SLC12A2, SLC19A2, SLC24A3, SLC25A29, SLC25A5, SLC35D4, SLC38A6, SLC39A6, SLC44A1,
SLC44A2, SLC6A14, SLC7A2, SLCO3A1, SMARCC2, SMC3, SMG6, SMYD3, SPAG9, SPATA17, SPATA2L, SPDEF, SPG7, SPIDR, SPIRE1, SPTSSB, SREK1, SRGAP1, SRSF4, SS18L1, ST8SIA4, STARD13, STAT1, STAU2, STC1,
STRBP, STT3B, SUCO, SUGP2, SULF2, SWAP70, SYNE2, SYTL2, TAF1, TAOK3, TBC1D9, TBC1D9B, TCAIM, TEAD1, TENM3, TET2, TEX9, TFAP2A, TFB2M, TFDP2, TFF1, THADA, THRB, THSD4, TIAM1,
TIFA, TIMM29, TMBIM6, TMED3, TMED8, TMEM117, TMEM131, TMEM164, TMEM165, TMEM184C, TMEM64, TNKS2, TNRC6C, TPGS2, TRAPPC1, TRAPPC9, TRIM56, TRIP12, TRIQK, TRMT112, TRPS1, TSLIG1, TSPAN9, TTBK2, TTC28,
TTC8, TULP4, UBE2E2, UBE2R2, UBE4A, UBL4A, UGCG, UGDH, UPF3B, UQCRC1, USP32, USP34, VCP, VEZT, VGLL4, VIRMA, VMP1, VOPP1, VPS13B, VPS29, WAC, WDHD1, WDR27, WDR59, WDR7,
WNT7B, YIPF6, YTHDF1, YY1, ZBTB11, ZCCHC8, ZFC3H1, ZHX2, ZIC1, ZMYND11, ZNF124, ZNF146, ZNF274, ZNF367, ZNF407, ZNF652, ZNF718, ZNF75A, ZNF804B, ZNRF1, ZXDC, ZYG11B

Down-regulated or lower (500):
ABCA12 ABCC1 ABHD11 ABHD2 ACTG1 ADAT1 ADISSP AFF4 AGO2 AGO3 AGPAT3 AGR2 AHNAK AKAP1 AKAP13 ANKRD11 ANKRD17 ANKRD50 AP2A1 AP2M1 AP2S1 AP3B1 APEX1 APPBP2 APRT
ARB2A AREG ARHGEF12 ARIH1 ARL15 ARTN ASAP1 ASPM ASXL1 ATAD2 ATF5 ATP5F1E ATP5MC2 ATP9A ATXN7 B4GALT1 BAZ1A BAZ2A BCAS1 BCAS3 BCAS4 BCLAF1 BIRC6 BMP7 BMPR2
BRD3 BSG CAMK1D CAPNS1 CAPZB CARMIL1 CCDC125 CCNI CCSER1 CCT2 CCT3 CCT5 CD55 CD81 CDK13 CDK5RAP2 CEP15 CERS6 CFDP1 CHCHD3 CHD8 CHLSN CLASP1 CLSTN1 CMIP
CMSS1 COPE COX5A COX8A CSDE1 CSNK2A2 CSPP1 CUL3 CYRIB DAAM1 DARS1 DCAF1 DDX56 DDX6 DHRS7B DHX30 DHX9 DIAPH2 DNAJC11 DOCK1 DOP1B DPH6 DSG2 DSPP DST
DSTN DTD1 DYNC1H1 DYRK1A EDF1 EEF1B2 EEF2 EEIG1 EIF2AK2 EIF3H EIF3I EIF4A1 EIF4B EIF4G1 ELAPOR1 ELOF1 EMCN EMP2 ENO1 ENOSF1 EPPK1 EPRS1 ERBB3 ESRP1 ETFA
EVPL FAM193A FAM193B FANCA FANCD2 FAU FBXO11 FBXW8 FCHO2 FGF13 FHIP1A FKBP4 FLNA FOXK1 FOXK2 FOXO1 FOXO3 FTL FXYD3 G3BP1 GAPDH GEMIN5 GEN1 GGA2 GNB1
GNPDA1 GPATCH8 GPRC5A GRHL2 GSE1 HACD2 HEATR1 HECTD1 HECW2 HELZ HLA-E HM13 HNRNPF HS2ST1 HSP90AB1 HSPB1 HSPD1 IDH2 IGF1R ILRUN INPP4B ISG20L2 ITGB1 JMY JUP
KAT6A KDM4B KHDRBS1 KIAA1671 KIF2A KIF5B KPNB1 KRT80 LAD1 LAMTOR4 LDHA LDLR LDLRAD4 LIMK2 LMX1B LOC102724023 LRCH1 LRCH3 LRP11 LRP1B LRRC58 LRRFIP1 LSR LY6E MAGI3
MAML3 MAP2K1 MAP3K2 MAP4K4 MAP7 MAPK9 MARCHF5 MARK3 MBD5 MBOAT7 MBTD1 MCL1 MCM8 MGLL MKI67 MON2 MRPL13 MRS2 MRTFA MRTFB MTDH MYH14 MYH9 MYL6 MYT1
NAA10 NBPF14 NCOA2 NCOA3 NCOA6 NCOR1 NEBL NEDD4 NFATC2IP NHERF1 NHP2 NIBAN2 NLN NOC2L NOP58 NOTCH2 NR2F2 NRIP1 NSMCE1 NT5C3A NUFIP2 NUP160 OPA3 OSBPL10 P4HB
PA2G4 PABPC1 PAFAH1B1 PALLD PAN3 PARD3 PARD6B PARP6 PAWR PBX3 PDXK PFKFB3 PHB2 PHF12 PHF14 PITPNB PKIB PKM PKP4 PMEPA1 POLR1A POM121C POTEF PPA2 PPIB
PPM1D PPM1G PPP1R13B PPP1R21 PPP4R1 PPP4R3A PRDM4 PRKAR1B PRKAR2A PRKCE PROC PRR11 PRRC2B PSEN1 PSMA1 PSMA7 PSPC1 PTGES3 PTPRA PTPRS PUM1 PXDN QKI QRICH1 RAB1A
RAB31 RAB6A RACK1 RAD21 RALGAPA1 RANBP17 RANBP9 RAP1B RASA2 RASAL2 RBM3 RBM39 RBMX RCOR1 REPS1 RERE RFWD3 RHPN2 RIPOR3 RLF RMDN1 RMND5B RNF149 RNF213 RPL10A
RPL12 RPL13A RPL14 RPL15 RPL18A RPL23A RPL27A RPL28 RPL29 RPL3 RPL30 RPL31 RPL32 RPL37 RPL37A RPL4 RPL6 RPL7A RPL8 RPL9 RPLP0 RPLP1 RPLP2 RPRD2 RPS11
RPS12 RPS13 RPS14 RPS15A RPS17 RPS18 RPS19 RPS2 RPS20 RPS21 RPS23 RPS24 RPS28 RPS29 RPS3 RPS5 RPS6 RPS7 RPS8 RPS9 RSL1D1 SACK1B SAPCD2 SBNO1 SCAMP1
SCYL1 SDAD1 SEMA3C SENP6 SERINC5 SF3B3 SH3D19 SH3RF1 SHISA9 SIL1 SIN3A SKIL SLC19A1 SLC1A5 SLC20A2 SLC25A24 SLC25A43 SLC38A1 SLC9A1 SLMAP SLX4IP SMAD3 SMARCA4 SMCHD1 SMG1
SMIM44 SND1 SNX17 SNX5 SP3 SPATS2L SPNS1 SPPL3 SPTAN1 SPTBN2 SPTLC2 SREBF2 SSR2 SSR3 ST3GAL1 STK10 STYXL1 SUMO2 SUPT16H SYAP1 SYNGAP1 SYNGR2 TAF7 TANC2 TANK
TAPBP TATDN1 TBL1X TBL1XR1 TCF20 TCF7L2 TFF3 TGFB2 THOC7 TLK2 TMCC1 TMEM132A TMEM245 TMEM87A TMSB10 TMTC2 TMX4 TNPO1 TNPO2 TNRC6B TOM1L2 TPBG TPD52 TPM4 TRA2A
TRA2B TRIO TSC22D1 TTF2 TUBA1B TUG1 UBAP2 UBE2D2 UBE2D3 UBE2H UBE2Z UBR1 UBR2 UBR4 UGGT2 UHRF2 USP14 USP53 USP6NL USP8 UVRAG VAV2 VPS13C VPS45 WASHC5
WDR37 WDR43 WWC1 WWC2 WWOX WWP1 XIAP XPO1 XPO4 XPOT XRCC5 YIPF4 YWHAQ YWHAZ ZC3HAV1 ZCCHC7 ZDHHC20 ZFHX3 ZFP36L2 ZMYND8 ZNF638 ZNFX1 ZNRF3 ZRANB3 ZSWIM5

Gene list: MCF7 SB431542 100NM 24H
